CPC003 PC3 6H-prunetin-10.0
Homo sapiens, Enrichr library LINCS L1000 Chem Pert

Set type: genes differentially expressed after treatment with a drug or compound
Resource: https://clue.io/

Up-regulated or higher (18):
- ALDH3B1 (aldehyde dehydrogenase 3 family member B1)
- ARID4B (AT-rich interaction domain 4B)
- ATXN7L1 (ataxin 7 like 1)
- CCKAR (cholecystokinin A receptor)
- CFTR (CF transmembrane conductance regulator)
- CPS1 (carbamoyl-phosphate synthase 1)
- CRBN (cereblon)
- CREB1 (cAMP responsive element binding protein 1)
- CRYGB (crystallin gamma B)
- CRYGC (crystallin gamma C)
- DBI (diazepam binding inhibitor, acyl-CoA binding protein)
- DDX4 (DEAD-box helicase 4)
- GGCX (gamma-glutamyl carboxylase)
- MPC2 (mitochondrial pyruvate carrier 2)
- NOLC1 (nucleolar and coiled-body phosphoprotein 1)
- PRR5 (proline rich 5)
- REEP4 (receptor accessory protein 4)
- SNHG20 (small nucleolar RNA host gene 20)

Down-regulated or lower (10):
- YME1L1 (YME1 like 1 ATPase)
- BCAR3 (BCAR3 adaptor protein, NSP family member)
- SLC14A2 (solute carrier family 14 member 2)
- AOX1 (aldehyde oxidase 1)
- LINC00472 (long independently transcribed non-coding RNA 472)
- ZNF83 (zinc finger protein 83)
- BMP10 (bone morphogenetic protein 10)
- CLDN15 (claudin 15)
- CYP51A1 (cytochrome P450 family 51 subfamily A member 1)
- DMWD (DM1 locus, WD repeat containing)
